SNAP29
Homo sapiens, Harmonizome dataset CM4AI KOLF21J CRISPRi Gene Perturbation Atlas

synaptosomal-associated protein, 29kDa. This gene, a member of the SNAP25 gene family, encodes a protein involved in multiple membrane trafficking steps. Two other members of this gene family, SNAP23 and SNAP25, encode proteins that bind a syntaxin protein and mediate synaptic vesicle membrane docking and fusion to the plasma membrane. The protein encoded by this gene binds tightly to multiple syntaxins and is localized to intracellular membrane structures rather than to the plasma membrane. While the protein is mostly membrane-bound, a significant fraction of it is found free in the cytoplasm. Use of multiple polyadenylation sites has been noted for this gene. [provided by RefSeq, Jul 2008] (NCBI Entrez Gene Database, 9342)

Set type: gene perturbation
Association: gene-gene perturbation associations by differential expression of gene A following perturbation of gene B
Measurement: gene expression by RNA-seq

Increased expression (239):
OR2A1, PPBP, UGT1A8, ADAMTS15, PCDHB4, SOX18, OSGIN1, TOMM20L, ECEL1, PCDHGB3, CCNB3, TMEM171, ENTHD1, IZUMO3, NKX3-1, SLC22A14, P2RY8, LTC4S, ZNF582, GJA5, TMPRSS11A, CAMK1, ZACN, SPOCK2, SLC6A3,
OSBPL7, PTH2, IFI6, S100A9, SPINK13, SLC44A4, AVP, LGALS9, GALR3, RPEL1, AIPL1, PRR22, PANO1, SOWAHB, CRIP2, PLCH2, GDNF, FLI1, CA1, CXCL2, C1orf146, C9orf152, KCNE4, CD68, CRH,
TTLL2, PCDHGA11, RS1, SPMAP2L, SPATS1, ST6GALNAC2, CD300LF, RIPK4, ALX1, CXCL13, ACTA2, RHCG, FIMP1, FMO2, MYZAP, H3-5, ALPG, SPMIP1, ZC3H11C, SMIM47, STRIT1, LRRC8C-DT, C17orf114, LINC02798, MINDY4B,
CPLANE2, MARCHF10, MINAR1, SMPX, RASD1, FLT3LG, LRIT3, CYP3A4, GOLGA6L4, GAPDHS, CCR6, AMBP, TNFRSF19, TNFRSF18, TUBA3D, TLE6, OVOL3, RNF113B, ZNF446, ARMCX5-GPRASP2, KCND3, TBX10, GDF6, PTH, ALG10B,
C7orf57, CCR3, MYOG, ZAN, PCDHA4, MR1, KLHL41, WFDC1, GOLGA6B, OAZ3, SLC6A12, ALDH3B2, WDR3, DRD5, IL40, IL1A, COL17A1, ZNF547, PDE2A, OXGR1, KCNA6, DNAH10, CLDN34, HCRT, TNR,
SLCO2A1, F2RL2, KCNS2, ETNPPL, HHATL, GRIN3B, FBXO47, ZNF843, SLC38A8, CLUL1, INSL6, TSPAN19, SLC35F6, TMEM253, PLA2G2C, KCNA2, AOC2, HPGDS, C22orf31, PRTN3, TMEM31, RELN, MSR1, MESP2, TG,
ZGLP1, VWF, PYGO1, DLX1, PRSS38, IP6K3, OTOP2, OPRK1, SHOX2, BTBD19, TMPRSS13, LY6G5C, SYTL5, SLC51B, APOL6, GGN, PIK3C2G, AMER2, POU3F2, A1CF, ADRA1D, LTBR, CLEC2B, IRX3, ICAM4,
TMEM88, PPP1R3A, PPP1R3C, SLX1A, ROM1, GPER1, GAB3, FRS3, FCN3, KPNA7, CMTM2, PLA2G4D, NGFR, HSPB2, CCDC154, CASS4, TMEM132D, CSPG4, EFTUD2, KAT2B, KCTD21, SLC68A1, CAPN11, TNFRSF10B, ARHGAP9,
TRMT9B, MTR, LMOD1, BRAP, REXO1, ZNF287, RBM27, NYX, OXNAD1, HNRNPK, C1orf216, TIMM8A, HMGCS1, CTU2, RAPH1, TMC1, RBM12, FAM184B, COMT, ERP44, GPR179, SLC15A2, CPNE9, TRIM5, TSC22D1,
PTPN18, RNF168, TCEA1, DOK6, VPS29, WTIP, SQLE, RNF180, DLAT, UNC13B, TGFB1, UBXN4, DELE1, TAF15

Decreased expression (108):
- FNDC11 (fibronectin type III domain containing 11)
- SGPP2 (sphingosine-1-phosphate phosphatase 2)
- C6orf52 (chromosome 6 open reading frame 52)
- C16orf89 (chromosome 16 open reading frame 89)
- SOX10 (SRY-box transcription factor 10)
- C2orf76 (chromosome 2 open reading frame 76)
- ARID5A (AT-rich interaction domain 5A)
- ZNF563 (zinc finger protein 563)
- RNASEL (ribonuclease L)
- ELL3 (elongation factor for RNA polymerase II 3)
- CORIN (corin, serine peptidase)
- CALD1 (caldesmon 1)
- ZBTB42 (zinc finger and BTB domain containing 42)
- ROBO3 (roundabout guidance receptor 3)
- ZNF527 (zinc finger protein 527)
- FMO3 (flavin containing dimethylaniline monoxygenase 3)
- TMEM190 (transmembrane protein 190)
- VPS33A (VPS33A core subunit of CORVET and HOPS complexes)
- MLANA (melan-A)
- SPMIP2 (sperm microtubule inner protein 2)
- CATSPERD (catsper channel auxiliary subunit delta)
- CATSPER4 (cation channel sperm associated 4)
- PRB2 (proline rich protein BstNI subfamily 2)
- MLLT3 (MLLT3 super elongation complex subunit)
- CCDC110 (coiled-coil domain containing 110)
- STAB2 (stabilin 2)
- SYNM (synemin)
- OR2F1 (olfactory receptor family 2 subfamily F member 1)
- KCNA3 (potassium voltage-gated channel subfamily A member 3)
- HTR1D (5-hydroxytryptamine receptor 1D)
- USP18 (ubiquitin specific peptidase 18)
- TDRD12 (tudor domain containing 12)
- CYP27A1 (cytochrome P450 family 27 subfamily A member 1)
- GCOM1 (GCOM1, MYZAP-POLR2M combined locus)
- CRYBB1 (crystallin beta B1)
- C2CD4C (C2 calcium dependent domain containing 4C)
- CHMP4C (charged multivesicular body protein 4C)
- P2RY13 (purinergic receptor P2Y13)
- SH3BGRL3 (SH3 domain binding glutamate rich protein like 3)
- DHX58 (DExH-box helicase 58)
- GRID1 (glutamate ionotropic receptor delta type subunit 1)
- SPTAN1 (spectrin alpha, non-erythrocytic 1)
- INF2 (inverted formin 2)
- SLC25A4 (solute carrier family 25 member 4)
- BTBD2 (BTB domain containing 2)
- EIF3L (eukaryotic translation initiation factor 3 subunit L)
- HGH1 (HGH1 cochaperone)
- SLC16A3 (solute carrier family 16 member 3)
- TIAM2 (TIAM Rac1 associated GEF 2)
- SEMA6B (semaphorin 6B)
- OSBPL3 (oxysterol binding protein like 3)
- DDX47 (DEAD-box helicase 47)
- TMEM17 (transmembrane protein 17)
- IAPP (islet amyloid polypeptide)
- TMEM114 (transmembrane protein 114)
- CNTN3 (contactin 3)
- SLC7A7 (solute carrier family 7 member 7)
- SEMA7A (semaphorin 7A (JohnMiltonHagen blood group))
- RUSF1 (RUS family member 1)
- AHR (aryl hydrocarbon receptor)
- EIF3E (eukaryotic translation initiation factor 3 subunit E)
- SFT2D3 (SFT2 domain containing 3)
- HSP90B1 (heat shock protein 90 beta family member 1)
- FAM161A (FAM161 centrosomal protein A)
- ARL6 (ARF like GTPase 6)
- YAF2 (YY1 associated factor 2)
- ZNF70 (zinc finger protein 70)
- WNT5B (Wnt family member 5B)
- SDR42E1 (short chain dehydrogenase/reductase family 42E, member 1)
- ESCO2 (establishment of sister chromatid cohesion N-acetyltransferase 2)
- BEST1 (bestrophin 1)
- OGFRL1 (opioid growth factor receptor like 1)
- FABP7 (fatty acid binding protein 7)
- TMBIM4 (transmembrane BAX inhibitor motif containing 4)
- TMC4 (transmembrane channel like 4)
- CUL9 (cullin 9)
- DTD2 (D-aminoacyl-tRNA deacylase 2)
- SALL1 (spalt like transcription factor 1)
- TBCA (tubulin folding cofactor A)
- ST3GAL4 (ST3 beta-galactoside alpha-2,3-sialyltransferase 4)
- MCU (mitochondrial calcium uniporter)
- SSR2 (signal sequence receptor subunit 2)
- SMIM7 (small integral membrane protein 7)
- TBC1D31 (TBC1 domain family member 31)
- BROX (BRO1 domain and CAAX motif containing)
- SPATA20 (spermatogenesis associated 20)
- CFAP58 (cilia and flagella associated protein 58)
- LY6G5B (lymphocyte antigen 6 family member G5B)
- TRPV4 (transient receptor potential cation channel subfamily V member 4)
- SELENOT (selenoprotein T)
- NUP133 (nucleoporin 133)
- ADH5 (alcohol dehydrogenase 5 (class III), chi polypeptide)
- XBP1 (X-box binding protein 1)
- FAM133B (family with sequence similarity 133 member B)
- MYO15B (myosin XVB)
- RPSA2 (ribosomal protein SA 2)
- NAB2 (NGFI-A binding protein 2)
- TNFAIP1 (TNF alpha induced protein 1)
- YIF1A (Yip1 interacting factor homolog A, membrane trafficking protein)
- TCTN2 (tectonic family member 2)
- MRPL10 (mitochondrial ribosomal protein L10)
- MAP3K10 (mitogen-activated protein kinase kinase kinase 10)
- MFF (mitochondrial fission factor)
- DGKE (diacylglycerol kinase epsilon)
- TBL1XR1 (TBL1X/Y related 1)
- USH1C (USH1 protein network component harmonin)
- XRRA1 (X-ray radiation resistance associated 1)
- PCCA (propionyl-CoA carboxylase subunit alpha)
